BRD-A57382968_-666_MCF7_6.0_h_10.0_um
Homo sapiens, Harmonizome dataset LINCS L1000 CMAP Signatures of Differentially Expressed Genes for Small Molecules

Set type: small molecule perturbation
Association: gene-small molecule associations by differential expression of gene following small molecule perturbation
Measurement: gene expression by L1000 assay

Increased expression (2):
- H1-2 (H1.2 linker histone, cluster member)
- PROM1 (prominin 1)

Decreased expression (6):
1060P11.3, AKAP12, APOD, CD99, PLS3, RGS5
